# Uropathogenic Escherichia coli_mouse_urothelium, proximal_GSE6419_microbe:341

Organism: Mus musculus
Source: Enrichr library Microbe Perturbations from GEO
Set type: genes differentially expressed after infection
Resource: http://www.ncbi.nlm.nih.gov/geo/

Up-regulated or higher (315):
Jtb, Akr1b8, Rps17, Wfdc2, Aebp2, Atp13a1, Fxyd3, Ndufv2, Gm6788, Nupr1, Ubc, Emc3, Cnih1, Lyz1, Atp5mc3, Psmb5, Cdh1, Clic1, Hacd3, Gm13363, Cntd1, Hspa8, Col1a2, Tpm4, Gfus,
Hcar2, Sra1, Gar1, Rpl7a, Pmvk, Kxd1, Bud31, Oaz1, Atf3, Flnb, Tuba1c, Plat, Ptp4a2, Selenow, Cyc1, Esd, Uqcr11, Cxcl2, Ifitm3, Pdpn, Osgin1, Hopx, Ly6a, Cstb, Hacd2,
Ctnna1, Atp5mf, Etfb, Atp5me, Dnajb1, Myh9, Actb, Supt5, Hnrnpab, Ran, Ppib, Eif4h, Tubb2a, Ctsc, Tmsb4x, Rps28, Zfand5, Mal, Sprr1a, Tuba4a, Tnfaip2, LOC100044627, Tmem160, Gapdh, Dvl1,
Egln3, Hcfc1r1, Il33, Nutf2, Srgn, Prr13, Txn1, Krt8, Ccng1, Lgals1, Ampd2, Fasn, Tma7, Sprr2a1, Cd14, LOC100045848, Atad3a, Cdkn1a, Rpl31-ps17, Actn4, Gpx1, Egr1, Rps23, Ptger4, Idh1,
Pigf, Ei24, Pabpc1, Mat2a, Elovl5, Cfl1, Tjp2, Hspa1b, Ndrg1, Krt5, Tsc22d1, Pttg1ip, Lyz2, Hmgn1, Lilrb4a, Impdh2, Rpn1, Lgals3, Cbr2, Cycs, Myadm, Phlda3, Cox6a1, C1qbp, Vapa,
Blcap, Tgm2, Mtx1, GM3601, Ndufa13, Gm16374, Trim25, Psme2, Nfkbia, Vmp1, Tmed9, Prkab1, Sem1, Ctnnb1, Rcn1, U2af1, Pgd, Actr2, Ywhab, Wsb2, Morf4l2, Sprr2a2, Rpl31-ps12, Gm10709, Grn,
Chd8, Vcp, Gstp1, Acat2, Ets2, Mfge8, Sf3b4, Ddx39a, Ankfy1, Hp, LOC100504949, Tuba1a, Cish, Clu, Tspan8, Fos, Elovl1, Ier3, Laptm4b, Taldo1, Slc39a1, Atf4, Pabpn1, Plxnb2, Ctsh,
Ppa1, Ptma, Cdcp1, Anxa2, Abcc3, Akr1b1, Arpc5l, Hif1a, Cyfip1, Atp5f1d, Actg1, Krt18, Klhdc3, Rpl35, Timm23, Cox7a2, Arln, Rpl11, Mak16, Ptpn1, Arpc2, H3f3b, Ly6d, Dsp, Plet1,
Gm7536, Cldn7, Ndufb9, Reg3g, Cttn, Tpm2, Fam162a, Jund, Actr3, Tmsb10, Chchd4, Psmb6, Slc38a2, Serpinb6a, S100a6, Mgat4b, Ivl, H2-Aa, Cdkn2b, Micos10, Atp6v0c, S100a11, Eef1g, Gnl2, Pgk1,
Ldha, Pom121, Ints5, Prelid1, Ubald2, Tkt, Nme2, Tnfaip1, Krt15, Rplp1, Ctss, Rplp2, Ndufb7, Rps20, Gsdmc, Eif1, Sprr2f, Ndufa2, B2m, Sat1, Gng5, Cd24a, Krt23, Rpl13a, Krt19,
Prss22, Hint1, F11r, Cfd, Tmbim1, Tnfrsf12a, Anxa3, Sh3bgrl3, Ndufb8, Gm9790, Ca3, Polr2l, Tdg, Dynll1, Sec61a1, Nme1, Rbbp7, Gars1, Cdk2ap1, Rpl35a, P4hb, Anxa1, Basp1, Tnk2, Sec24c,
Xbp1, Hspa5, Phlda1, Clptm1, Mylk, Sertad1, Cox6b1, Tpt1, Spint1, Vamp3, Nucb2, Tspan13, Hmgcs1, Myl12a, LOC630855, Dgat2, Acox1, Ndufs8, Phb2, Gm5526, Acta2, Cxcl1, Rnf149, Arf6, Shisa5,
Rpl39, Aamp, Mdh2, Trim27, Ndufa9, GM19420, Tuba1b, Slc2a1, Rbx1, Ero1a, Dnajc8, Rpl26, Lad1, Rps8, Psmc2

Down-regulated or lower (285):
Pigh, Hadhb, Nme7, Sar1b, Psmd14, Hadh, Ubxn1, Lamp1, Hsd17b12, Syap1, Sesn3, Rpl41, Sub1, Rpl23a, Rack1, Pfn2, Rps2, Rps13, Mylip, Rps7, Atp6v0e, Rpl9, Echdc1, Gm16409, Tmx1,
Ebpl, Gm12191, Upk2, Naxd, Rtraf, Mgst1, Krt7, Brk1, Cyb5a, Npc2, Atp5pd, Eef2, Adh5, Pdcd4, Hexa, Nfe2l2, Sh3gl2, Vti1b, Adh1, Park7, Rps21, Rtn4, Gm5805, Mien1, Tmprss13,
Pgrmc1, Rpl14, Rps27a, Cndp2, Cldn8, Tomm20, Aldh6a1, Ppia, Rpl4, Gstm4, Rnaset2a, Rpl37rt, Rps26, Sash1, Morf4l1-ps1, Clta, Gm4076, Mgst2, Rpl37a, Guk1, Higd2a, Rps10, Zfp955a, Dazap2, Srp14,
Rps3, Uqcrb, Eef1b2, Rgs5, Atp5mj, Ngdn, Mrps26, Decr1, Tmem230, S100a1, Dhx40, Nqo1, Scnn1g, Qdpr, Mt2, Cbx3, Ankrd46, LOC100503721, Polr2g, Rpl34, Ctse, Sypl1, Rps3a1, Slc25a3, Mpc2,
Rpl36, Mrrf, Atp5f1c, Chmp2a, Gm3373, Atp6ap2, Ndufc2, Idh3b, Srebf1, Meg3, Cetn3, Glod4, Rps18, Vps26a, Tceal9, Rpl36al, Rpl7, Scube2, Ctsd, Stmn1, Acaa1b, Rpl31, Rps6-ps2, Mmadhc, Rpl15,
Dpcd, Zfp622, Gpam, Uqcrc2, Asah1, Rps19, Syf2, Nrbf2, Chmp5, Pdha1, Eif4a2, Rnf128, Sptssb, Eif2s1, Plin2, Rheb, Gm8225, Cdc123, Gcsh, Tm9sf2, Rps27rt, Chmp4b, Igsf5, Adipor2, Rab15,
Defb1, Ndufv3, Rpl10a, Htatip2, Dstn, Rpl19, Acot1, Eef1a1, Tmbim6, Cox4i1, Upk1a, Qng1, Tmprss2, Ermp1, Scp2, Sdha, Dynlt3, Itm2a, Tcim, Zmynd8, Rpl3, Rps16-ps2, Ube2g1, Npm1, Cox7a2l,
Matr3, Cdc50b, Scarb2, Rps18-ps6, Tmem123, Hibadh, Snx17, Gm10268, Cnbp, Rps14, Rps11, Vps4b, Cela1, Ndufs6, Akr1a1, Rpl28, Krt20, Cyb5r4, Fads1, Naxe, Dap, Upk3a, Rpl27, Hectd1, Chchd2,
Prdx5, Surf1, Sucla2, Srsf5, Acer2, Hnrnpa2b1, Uqcrfs1, Hpgd, Ptgr1, Psenen, Ldhb, Perp, Eif3f, Peg3, Gm12508, Mdh1, Eif3e, Rps6, Ttr, Marchf6, Mt1, Rps5, Nsfl1c, Rpl10, Ndufs2,
Mif, Rpl8, Hagh, Rps6-ps4, Bmp2, Iah1, Itm2c, Tcl1b3, Gm10335, Ndufa1, Hsd17b2, Eif4g2, Sod1, Rpl6, Tspan6, Lamtor3, Gng11, Eif3i, Gm16136, Rpl5, Fdx1, Skp1, Fmo5, Cyp4f15, Rida,
Ubb-ps, Gm12481, BC094435, Nfs1, Rpl17-ps9, Dhx15, Phyh, Naca, Gsta4, Sytl2, Churc1, Rpl17-ps10, Elovl6, Ech1, Trappc2l, Ugt1a10, Gatd3a, Sacm1l, Gstm1, Kctd2, Ndufb3, Pebp1, Gns, Selenop, Rplp0,
Rps4x, Dusp16, Rpl13, Pink1, Ugdh, Itm2b, Tmem109, Osbpl2, Abhd12, Upk3b

Study: GSE6419
